Set: RAF1
Species: Homo sapiens
Database: Harmonizome dataset CM4AI KOLF21J CRISPRi Gene Perturbation Atlas
Description: Raf-1 proto-oncogene, serine/threonine kinase. This gene is the cellular homolog of viral raf gene (v-raf). The encoded protein is a MAP kinase kinase kinase (MAP3K), which functions downstream of the Ras family of membrane associated GTPases to which it binds directly. Once activated, the cellular RAF1 protein can phosphorylate to activate the dual specificity protein kinases MEK1 and MEK2, which in turn phosphorylate to activate the serine/threonine specific protein kinases, ERK1 and ERK2. Activated ERKs are pleiotropic effectors of cell physiology and play an important role in the control of gene expression involved in the cell division cycle, apoptosis, cell differentiation and cell migration. Mutations in this gene are associated with Noonan syndrome 5 and LEOPARD syndrome 2. [provided by RefSeq, Jul 2008] (NCBI Entrez Gene Database, 5894)
Set type: gene perturbation
Association: gene-gene perturbation associations by differential expression of gene A following perturbation of gene B
Measurement: gene expression by RNA-seq

Increased expression (301):
ARHGAP20, KHDC3L, GPR183, GNAT3, AMER2, HSPA1L, C6orf118, THBD, TUBB8, SP140, MRAP, C5orf58, DES, GOLGA6A, FOXA2, CRB1, MUC6, VTN, RAB36, CHRNB2, FRMPD1, CATSPERZ, IRX3, IKZF3, CPLX1,
HES2, DMRT1, P2RX2, BRINP2, IL22RA1, KRT20, OR10A6, GRM2, SERTM1, PDZD9, LRRC56, CX3CL1, TM4SF1, RNASE9, FGF7, TSGA13, PDIA2, CYP4A22, FGL1, TRIM17, MBLAC1, HEATR9, FOXR1, TMEM217, MAS1,
KCNE1, CPB1, ACVRL1, OCSTAMP, CX3CR1, B3GNT2, CCDC38, SHE, C1orf146, IL2RG, FAM90A1, XCL1, NFAM1, TUBB1, MED19, TAS2R1, CSNK2A3, MFAP5, GRP, GUCY2F, LRRC63, COLEC10, CATSPERT, ASB11, KRT81,
ABCC11, XKR3, SELL, FOXD4L5, BEST3, COX8C, GDF9, GPR83, ZAR1L, FAM131C, RD3, AVPR1A, DDC, FAM240C, LIPT2-AS1, NOTCH2NLB, SPMIP3, C17orf113, LY6L, TUBB8B, H4C13, SLC49A3, H3-5, SEPTIN14, HAO2,
ARHGAP15, VCX3B, SBSN, ACOT1, RLBP1, OR2A5, HINT3, HHEX, SYCP1, COL19A1, LOX, SIX3, TSHB, SELPLG, CDH6, SECTM1, FOXD1, KLHL33, ATP2B3, TMEM179, TBX3, SLC9A3, SLC45A2, SCIMP, ADGRG1,
NHLRC1, IL6, OR2AT4, AKR1D1, ZBTB16, WDR87, LZIC, CABP7, PCDHGB1, SPTBN5, NPPA, CHRNA6, TMEM132D, TEX11, TTC16, FBXO40, LRRC32, PMP2, CFAP61, SPEF1, TCF21, TSPAN32, ZMYND10, CHRFAM7A, ITGA10,
PHOSPHO1, SERPINI2, RGS11, SUPT20HL1, NXNL1, TMEM139, CYP1A2, KAZALD1, ERICH6B, TPSB2, AKNAD1, TAF7L, C22orf42, FAM209A, COX7B2, KCNN4, C8orf89, RAB40AL, CST7, TESPA1, SIAH3, ZNRF4, ABCG8, TNR, CYP26B1,
NPBWR1, CRTAM, IL37, DDI1, ANGPTL3, MYADML2, CASR, CCNO, DRD3, EIF3CL, HTR4, IL33, CASQ1, RAD9B, GOLGA8N, ANXA2R, CD38, TMEM184A, GOLGA8K, MEPE, CLEC2A, LOXL4, LY6G5C, MMP1, SCNN1B,
ACKR1, DDX4, PRSS33, B4GALNT1, BATF2, NT5DC4, HHIPL2, GPR68, LRRC74A, OR56B4, ME3, MMP16, FBXO46, PPEF1, ABO, RNF222, ZNF521, TMX3, CNMD, MYO15A, MYO1E, SCUBE2, SSH2, COXFA4, KCNH4,
H3-3A, FANCF, FOXK2, CITED4, PCDHA6, NAA16, RBM38, CACNA1B, ZNF8, CHST6, MDGA1, NOSIP, POLR2E, COMMD1, JMJD6, OTUD3, PIGC, KIAA2013, CTNNA1, UQCRC1, CACUL1, COX5B, SVBP, ZNF157, KLF10,
MARCHF6, RNF181, FHL1, WDR77, TUBA1B, IFNGR1, RFK, PRDX1, NOX4, NUP54, NUAK1, NUP188, SSB, CASP8AP2, TM9SF2, ACAD10, SUPT3H, KCNJ14, TSPAN3, TSLIG3C, GATC, GEMIN7, LONRF1, COPG1, ARMC2,
SYNGR1, OAZ1, TUBB3, PPM1G, MRPL38, VPS33B, PEX12, CBX8, POU5F2, PCDHA5, DNM3, CDH12, NGFR, PABPC1L2B, FZD9, NGF, C4orf51, MRPS31, METTL3, XKR9, NIBAN1, PPME1, HSPE1, SLC27A3, EFR3B,
DDX41

Decreased expression (132):
- BTN2A2 (butyrophilin subfamily 2 member A2)
- RSPH1 (radial spoke head component 1)
- NCR1 (natural cytotoxicity triggering receptor 1)
- SYCE3 (synaptonemal complex central element protein 3)
- RPEL1 (ribulose-5-phosphate-3-epimerase like 1)
- KIF12 (kinesin family member 12)
- RGPD5 (RANBP2 like and GRIP domain containing 5)
- NCKAP5 (NCK associated protein 5)
- C10orf90 (chromosome 10 open reading frame 90)
- FUT3 (fucosyltransferase 3 (Lewis blood group))
- ARMCX6 (armadillo repeat containing X-linked 6)
- ALOX15B (arachidonate 15-lipoxygenase type B)
- PTGDR (prostaglandin D2 receptor)
- CPZ (carboxypeptidase Z)
- TMEM132E (transmembrane protein 132E)
- CHL1 (cell adhesion molecule L1 like)
- OXTR (oxytocin receptor)
- TNFAIP6 (TNF alpha induced protein 6)
- LOC122539214 (Zinc finger protein LOC122539214)
- POLR1H (RNA polymerase I subunit H)
- ELFN2 (extracellular leucine rich repeat and fibronectin type III domain containing 2)
- PRDM6 (PR/SET domain 6)
- BEST2 (bestrophin 2)
- OR2A25 (olfactory receptor family 2 subfamily A member 25)
- LDHD (lactate dehydrogenase D)
- UPK3B (uroplakin 3B)
- ADAMTS2 (ADAM metallopeptidase with thrombospondin type 1 motif 2)
- PLXDC2 (plexin domain containing 2)
- RASA4B (RAS p21 protein activator 4B)
- C19orf38 (chromosome 19 open reading frame 38)
- ZNF230 (zinc finger protein 230)
- IFT70B (intraflagellar transport 70B)
- UFSP1 (UFM1 specific peptidase 1)
- GLB1L2 (galactosidase beta 1 like 2)
- RAB40A (RAB40A, member RAS oncogene family)
- VSTM1 (V-set and transmembrane domain containing 1)
- TMEM31 (transmembrane protein 31)
- KBTBD8 (kelch repeat and BTB domain containing 8)
- CXCR4 (C-X-C motif chemokine receptor 4)
- ACSBG2 (acyl-CoA synthetase bubblegum family member 2)
- ART4 (ADP-ribosyltransferase 4 (inactive) (Dombrock blood group))
- FBXW11 (F-box and WD repeat domain containing 11)
- HASPIN (histone H3 associated protein kinase)
- SEMA4A (semaphorin 4A)
- CATSPERQ (catsper channel auxiliary subunit theta)
- USP3 (ubiquitin specific peptidase 3)
- TOMM34 (translocase of outer mitochondrial membrane 34)
- ZBTB7B (zinc finger and BTB domain containing 7B)
- KIF7 (kinesin family member 7)
- PNKP (polynucleotide kinase 3'-phosphatase)
- NHSL2 (NHS like 2)
- SUN2 (Sad1 and UNC84 domain containing 2)
- PCDH11X (protocadherin 11 X-linked)
- ZNF101 (zinc finger protein 101)
- RPS19 (ribosomal protein S19)
- NBAS (NBAS subunit of NRZ tethering complex)
- CCNE2 (cyclin E2)
- CDCA4 (cell division cycle associated 4)
- IRS4 (insulin receptor substrate 4)
- RMND5B (required for meiotic nuclear division 5 homolog B)
- UBXN2A (UBX domain protein 2A)
- RAF1 (Raf-1 proto-oncogene, serine/threonine kinase)
- TUBA8 (tubulin alpha 8)
- TFE3 (transcription factor binding to IGHM enhancer 3)
- DHX29 (DExH-box helicase 29)
- GPR75-ASB3 (GPR75-ASB3 readthrough)
- SUSD5 (sushi domain containing 5)
- QKI (QKI, KH domain containing RNA binding)
- LAPTM4B (lysosomal protein transmembrane 4 beta)
- DCK (deoxycytidine kinase)
- SLC12A4 (solute carrier family 12 member 4)
- NUCB2 (nucleobindin 2)
- PGLYRP1 (peptidoglycan recognition protein 1)
- PCDHB16 (protocadherin beta 16)
- APLN (apelin)
- AGTRAP (angiotensin II receptor associated protein)
- GABPB2 (GA binding protein transcription factor subunit beta 2)
- POT1 (protection of telomeres 1)
- LNX2 (ligand of numb-protein X 2)
- AK7 (adenylate kinase 7)
- CDK18 (cyclin dependent kinase 18)
- PABPC4 (poly(A) binding protein cytoplasmic 4)
- UBE2F (ubiquitin conjugating enzyme E2 F (putative))
- FAM222B (family with sequence similarity 222 member B)
- MYH14 (myosin heavy chain 14)
- SCD5 (stearoyl-CoA desaturase 5)
- TXNIP (thioredoxin interacting protein)
- SLC16A6 (solute carrier family 16 member 6)
- TMEM132B (transmembrane protein 132B)
- BEAN1 (brain expressed associated with NEDD4 1)
- DENND5B (DENN domain containing 5B)
- COL6A1 (collagen type VI alpha 1 chain)
- CASK (calcium/calmodulin dependent serine protein kinase)
- ITPKB (inositol-trisphosphate 3-kinase B)
- THBS4 (thrombospondin 4)
- C11orf42 (chromosome 11 open reading frame 42)
- PIWIL2 (piwi like RNA-mediated gene silencing 2)
- PRDM1 (PR/SET domain 1)
- PKLR (pyruvate kinase L/R)
- KIFC2 (kinesin family member C2)
- KCNH1 (potassium voltage-gated channel subfamily H member 1)
- TMED6 (transmembrane p24 trafficking protein 6)
- OPRL1 (opioid related nociceptin receptor 1)
- RAP1GDS1 (Rap1 GTPase-GDP dissociation stimulator 1)
- OCA2 (OCA2 melanosomal transmembrane protein)
- ATP5MC2 (ATP synthase membrane subunit c locus 2)
- HLA-E (major histocompatibility complex, class I, E)
- TFPI2 (tissue factor pathway inhibitor 2)
- ALPK3 (alpha kinase 3)
- PTPRG (protein tyrosine phosphatase receptor type G)
- MYH10 (myosin heavy chain 10)
- PAPPA2 (pappalysin 2)
- LAMC1 (laminin subunit gamma 1)
- UQCC4 (ubiquinol-cytochrome c reductase complex assembly factor 4)
- RNF175 (ring finger protein 175)
- NTNG2 (netrin G2)
- SPATS2L (spermatogenesis associated serine rich 2 like)
- DBN1 (drebrin 1)
- DHX37 (DEAH-box helicase 37)
- FASTK (Fas activated serine/threonine kinase)
- MPHOSPH6 (M-phase phosphoprotein 6)
- MGMT (O-6-methylguanine-DNA methyltransferase)
- GSE1 (Gse1 coiled-coil protein)
- SS18L1 (SS18L1 subunit of BAF chromatin remodeling complex)
- BEND5 (BEN domain containing 5)
- BEX5 (brain expressed X-linked 5)
- HIVEP1 (HIVEP zinc finger 1)
- ZSCAN21 (zinc finger and SCAN domain containing 21)
- RASL11B (RAS like family 11 member B)
- DPEP3 (dipeptidase 3)
- EXOC4 (exocyst complex component 4)
- RNF26 (ring finger protein 26)
